# Cobalt(II) Acetylacetonate-100 mg/kg in Corn Oil-Rat-Heart-1d

Organism: Rattus norvegicus
Source: Enrichr library DrugMatrix
Set type: genes differentially expressed in rat or human cells and tissues after a compound
Resource: https://ntp.niehs.nih.gov/drugmatrix/

Up-regulated or higher (342):
Eif4g2, Rrad, Coprs, Ubl3, Ndufa3, Tmem126a, Alb, Tagln2, Fgf1, Timm23, Selenow, Myadm, Prdx2, Zfp91, Jam2, Ackr3, Fxr2, Pxmp4, Tmem147, Efnb3, Pgk1, Kgd4, Hp, Tmem65, Bzw1,
Arid2, Mtch2, Canx, Ctsf, Pitpnb, Anp32a, Clns1a, Rgs5, Ccn2, Pfkm, Agl, C20h6orf136, Mrps16, Cox5a, Npm1, Ube2b, Prdx1, Cdc50a, Adamts1, Slc25a3, Tigar, Hspb6, Gars1, Inpp5a, Arl6ip5,
Arl2bp, Ngdn, Mrpl43, Cep85, Psmg1, Uqcc1, Pbx2, Atf3, S100a16, Osbp, Suclg1, Cycs, Hk1, Rpl10, Tpm4, Stmp1, Rtl8a, Sparcl1, Bhlhe41, Gc, Adam15, Rpsa, Tubb4b, Fos, Fech,
Thada, Dnajb6, Esd, Dlc1, Ndufs7, Acad8, Clic4, Per1, Pacsin2, Babam2, Pecam1, Rpl10a, Bag3, Rarres2, Rps11, Tmod1, Cox14, Sec31a, Pdrg1, Atp1b1, Pkig, Zfp36, Hbs1l, Hcfc1r1, Dusp2,
Rpl6, Ppp1r14c, Rrp7a, Ptgr2, Chrna1, Timm17a, Tpm2, Cox6a2, Cul3, RT1-Da, Snx3, Gpc1, Ndufb8, Nap1l4, Rhoa, Nsmaf, Xirp1, Brd2, LOC690109, Elp2, Tjp1, Ergic1, Mrps5, Zdhhc4, Penk,
Irf7, Ankmy2, Isg20l1, Kcna2, Ppp2r1b, Doc2g, Gpsm1, Casq2, Rcan2, Slc12a7, Abcf2, Ldaf1, Mat2b, Usp5, Tprg1l, Trim63, Dst, Sec11a, Mrpl16, Atp5pb, Tmem134, Crym, Slc25a20, Atp5f1c, Atp5f1a,
Atad1, Atp6v1f, Tmed10, Slc38a2, Sod2, Rpl39, Rnf5, Hprt1, Tmcc2, Kat2b, Fth1, Pi16, Gadd45a, RGD1561181, Junb, Mier1, Sf3b2, Hmga2, Idh3a, Irx4, Kansl2, Nnt, Fitm1, Rnasek, Msrb1,
Fhl2, Rnf10, Lrp1, Tuba1b, Tle5, Rere, Gstp1, Rab11b, Pfdn1, Ddit4l, Klc4, Mtx2, Got2, Cox10, Gyg1, Mpc1, Mrps18b, Ndufb11, Zfp330, Ctbp1, Tep1, Emc3, Ezr, Dhrs1, Cisd1,
Trir, Zfand6, Mif, Nedd4, Itgb1, Atp5mc2, Dnpep, Emc10, Dsp, Serf2, Slc2a4, Sln, Ccdc47, Phospho1, Bsg, Ybx3, Mdh1, Egln3, Babam1, Coq7, Bzw2, Mrpl28, Higd2a, Herpud1, Rhot1,
Atp5mc3, Ube2z, Bgn, Rps8, C1qbp, P4hb, Echs1, Pdk1, Tnni3k, Ldha, Vdac2, Pgam1, Nisch, Ppp1ca, Tfam, Igfbp6, Mlip, Micos10, Cdip1, Jun, Lsm14a, Acadvl, Ltbp4, Fabp1, Klf9,
Mrpl30, Ciapin1, Eif5, Pnpla2, Hnrnpa1, Zmat2, Casq1, Rack1, Lamtor1, Rps10, Kmt5a, Tsen34, Srsf5, Spry1, Tns1, Acsl1, Actn2, Ndufaf8, Sh3bgr, Anp32e, Cavin1, Btg2, Eef1b2, Wdr1, Ivns1abp,
Rpl23, Samm50, LOC100125365, Abra, Fhl1, Acads, Ldhal1, Eif2s1, Cox15, Mylk3, Cavin3, Mrpl53, Depp1, Csrp3, Psma1, Ppp2cb, Trim72, Map2k1, Myl3, Plekhb2, Cd36, Tmem38a, Csrp1, Fermt2, Hspb7,
Prap1, Ndufb5, Pgap6, Mbd3, Anapc5, Gbe1, Dus1l, Oxa1l, Pyroxd2, Cidea, Rbm8a, Cfl1, Pole4, Idh3g, Nr0b2, Ddc, Gdi2, Ctsd, Rraga, Pln, Dusp7, Mrfap1, Tspan3, Pdk2, Rbis,
Cd63, Pls3, Prkag1, Pde4dip, Atp5f1d, Calm3, Timm21, Txnip, Coa5, Pdlim3, Ube2l3, Gja1, Mapk8ip1, Pcbp1, Pdp1, Scn1b, Pttg1ip

Down-regulated or lower (258):
Abcc1, Acaa2, Acadl, Acadm, Acat1, Acot13, Acta1, Actr10, Acyp1, Adora3, Adprhl1, Ahdc1, Ak3, Akt1, Alas1, Amfr, Ankrd10, Anxa1, Apoo, Atp2b1, Atp5mf, Atp5po, Baiap2, Banf1, Bckdhb,
Bola1, Bola3, C1h19orf12, Card19, Cav1, Ccdc141, Ccng1, Cd74, Cdc42, Cdh13, Cdk19, Cdv3l1, Chchd3, Ckm, Clic5, Clu, Cmbl, Cog3, Col4a5, Col6a1, Col6a3, Cops9, Coq3, Coq9, Cox17,
Cox7b, Cox8b, Cpd, Cpt1b, Cpt2, Crat, Cryab, Cs, Csde1, Dab2ip, Dcn, Ddx6, Decr1, Dhrs11, Dhrs7c, Dmac2, Dnajc15, Dram2, Dyrk2, Eef2, Ehd4, Eif3h, Eif5b-ps1, Eln, Faap24,
Fabp4, Fahd2a, Fam162a, Fmc1, Folr1, Furin, Fyttd1, G0s2, Galnt2, Gclm, Gda, Gfm1, Glod5, Golga4, Gpihbp1, Gpr21, Gpx3, Hacd1, Hadhb, Hand1, Hdac7, Hdip1, Hhatl, Hip1, Hipk1,
Hnrnpk, Hrc, Hrg, Hspa5, Hspa8, Hspe1, Ibsp, Id1, Id3, Igfbp5, Inhbe, Irf2bpl, Kank1, Kdelr2, Klc1, Kmt2b, Lamb1, Lamp1, Ldb3, Ldhb, Lix1l, Lman1, Lmod2, Ltap1, Luc7l2,
Marcks, Mdh2, Mef2a, Memo1, Mgat3, Mmp2, Mrpl15, Mrpl18, Mrpl27, Mtdh, Mtus1, Mxd4, Ncoa1, Ndrg4, Ndufa5, Ndufb10, Ndufb7, Ndufs6, Ndufv2, Nexn, Nfib, Nid2, Nlgn2, Nme2, Nomo1,
Nptxr, Nrbp2, Nrep, Nsa2, Nudt7, Obscn, Oxr1, Palm2akap2, Papola, Park7, Pcca, Pccb, Pcsk6, Pdia3, Pdlim4, Pecr, Pgp, Pklr, Plaat3, Plcg1, Plpp3, Popdc2, Ppfibp1, Ppif, Ppp1r3c,
Psma2, Psma4, Psmb3, Psmc1, Psmc2, Psmd2, Psme1, Ptp4a3, Pts, Qki, Rabl6, Raly, Ran, Rapgef5, Rbbp7, Retreg1, Retsat, Rmi1, Rnaset2, Rpl12, Rpl32, Rps15, Rps17, Rps20, Rps6,
Rtn1, Rtn2, Rxrg, Scn7a, Sdcbp, Sdf4, Sdhb, Secisbp2l, Sert1, Slc25a4, Slco2b1, Smad5, Snn, Son, Sorbs1, Sox18, Sparc, Spink8, Spop, Sptbn1, Srrm2, Stt3b, Sult1e1, Tacr1, Tarbp2,
Tbca, Tcf4, Tfrc, Tgm2, Tie1, Timm10, Tmem223, Tmem50b, Tmem82, Tnfsf12, Tnni3, Tpd52l1, Tpm1, Tppp3, Tpt1, Trappc2, Trex1, Tsc22d4, Txn1, U2surp-ps1, Uqcrh, Usf2, Vdac3, Vegfb, Vim,
Vps51, Wbp1l, Wsb2, Ybx1, Ywhah, Zeb1, Zfp36l1, Zfx
